Sister Nanog Expressed Pre-Implantation GSE94053 1
Homo sapiens, Enrichr library RNAseq Automatic GEO Signatures Human

Study: GSE94053
Set type: genes differentially expressed between conditions of a GEO RNA-seq study

Up-regulated or higher (250):
ABCA1, ABCA6, ABI3BP, ACACA, ACADSB, ACSS3, ADAMTSL1, ADD3, ALDH1A2, ALDH7A1, ANK2, ANPEP, ANXA11, AOX1, APOD, APOL1, APOL3, APOL6, ARHGAP6, ARL4C, ARMC9, ARPIN, ASPM, ATP6V0E2, ATP8B1,
BCR, BMPER, C1R, C1S, CADPS2, CAPN1, CASP1, CAV1, CAVIN2, CBS, CC2D2A, CCDC25, CDKN2A, CDS2, CEND1, CENPE, CENPF, CFH, CHST11, CHST15, CIT, CLDN11, CMKLR2, CNKSR3, CNR1,
COL14A1, COLEC12, COPG2, CPED1, CPNE3, CRABP2, CRYBG1, CRYZ, CTSA, CTSK, CTSL, CYFIP2, CYP4V2, DAAM2, DDR2, DHCR24, DHCR7, DLGAP5, DMKN, DOCK4, DPP4, DPYSL3, E2F2, EEIG1, EFEMP1,
EPHA4, EPHB6, EVI2B, EXOC4, FBLN1, FDXR, FLVCR2, FOCAD, FYCO1, GALM, GAMT, GASK1B, GGT5, GLT8D2, GLUL, GNAI2, GPD2, GPM6B, GPNMB, GPSM2, GPX1, GTF3A, HACD4, HEG1, HGF,
HSPA1A, HSPA4L, IDH1, IFITM2, IFITM3, IGFBP6, IL20RB, INCENP, ITGBL1, KAT2B, KCTD12, KLHL13, LAMA4, LAMA5, LGALS3BP, LIPA, LMNA, LMO4, LPIN1, LRBA, LRIG1, LSS, LTA4H, LUM, MAOA,
MAPKAPK3, MARCKS, MBP, MCC, MID1, MIMS2, MOCOS, MOXD1, MRGPRF, MTHFD1, MTUS1, MVP, MYLK, NANOGNB, NCALD, NDC80, NFIX, NIBAN1, NMI, NT5DC1, NTN4, NUDT16, NUDT3, OLFML1, OSBPL3,
OXCT1, PAMR1, PARD3B, PARP4, PBX1, PCOLCE, PCYT2, PEG10, PLAU, PLCXD3, PLEKHG4, PLPP3, PMVK, PPARG, PPIA, PRKG2, PRSS23, PSAT1, PSD3, PSMB8, PSMB9, PSME1, PTX3, QTMAN, RAB38,
RASGRP3, RBM3, RCAN2, RDH5, RGS4, RMDN1, RNF20, ROR1, ROR2, RPS6KA2, RRM2B, S100A16, S100A4, S100A6, SAMHD1, SBSN, SCD, SDC1, SECTM1, SEMA3A, SIAE, SLC18B1, SLC25A12, SLC25A23, SLC9A7,
SLIT2, SNX21, SPTBN1, SREBF1, STING1, STRADB, SVEP1, SYNE3, SYNPO2, SYT11, TAGLN2, TBC1D8, TCN2, TGFBR3, THBS2, THSD4, TLN2, TLR3, TM7SF3, TMCC3, TMEM119, TMSB4X, TMT1A, TNFRSF19, TNFRSF21,
TNFSF4, TNXB, TOP2A, TP53, TP53I3, TRIM35, TRIOBP, TSPAN14, TTC28, TTC39B, TWIST1, UBE2L6, UNC13B, USP53, VAMP5, VEPH1, VIT, VMA22, VWA5A, WARS1, XG, XPNPEP2, ZCCHC24, ZFP36L2, ZNF219

Down-regulated or lower (250):
GPR137C, KDM7A, CDH20, CLK1, CYTH3, RIOK3, FBLIM1, AGAP6, HOXB9, DUSP8, KIF7, ABCC3, SMURF2, SERPINE1, FILIP1L, ITGB3, SCARF2, APCDD1L, CHD2, WNK4, CCDC71L, ANKRD1, IGSF9B, SKIL, TGFB1I1,
TRNP1, IL11, PLA2G4C, SPHK1, PMEPA1, KLF7, GABARAPL1, SGK1, S1PR3, TNC, COL23A1, PENK, DKK1, CREB5, SACK1G, TPM1, ID3, NAB2, MMP12, FRMD4A, INHBA, CCL5, GADD45B, IRS2, TGFBI,
ACADVL, CDH2, ADAMTS2, CXCL8, CYP1A1, RUSC2, COMP, FERMT2, RAPH1, ANGPTL4, OSGIN2, PODXL, ARRDC3, METTL9, RAB31, MRAS, ERN1, DUSP1, WNT9A, CXCL12, MYO10, TBX2, ELL2, ALCAM, PRRX2,
ATF3, ITGA6, IL33R, RYBP, MAFG, HS3ST2, ABCC2, HTRA3, RGL2, CD274, IL24, KLF10, MMP10, FURIN, PSD4, GEM, NR1D1, BMP6, GATA2, NGF, STX3, TNFRSF10D, SMAD6, SLC16A3, SAMD1,
PLPP4, IGFBP7, BGN, HERC5, ENAH, KITLG, EGR2, FLT1, DOK4, ZNF432, RPSAP52, SGIP1, AEBP1, PLEK2, CES1, FOXD1, ARRDC4, UBC, MICAL2, CRIM1, PXDC1, DLX2, DKK3, IER5L, ZNF44,
PCOLCE2, RHOB, SPRYD3, ZNF654, RUNX1, SERTAD1, ID2, MAP3K4, ADARB1, CARMIL2, B3GNT2, FRMD6, TMEM176B, BIRC2, VGF, NHERF2, CES1P1, ZNF317, NR1D2, ZNF542P, CEMIP, SPRY4, ATOH8, GOLGA8A, LRRN3,
PPP1R13L, RSAD2, HSD11B1, ZNF274, IFIT2, CRYAB, AREG, SNAI1, TIPARP, SYTL3, GPAM, CAPRIN2, PLCXD1, EIF4A2, ELFN2, MAFF, NFKBIA, KCMF1, LBH, GTPBP2, HIP1, SLC6A8, ITGB5, MLPH, CXCL5,
ATP10A, ETS2, TAGLN, PLEKHO1, ZNF844, VEGFC, CRLF1, LY6K, PPP1R14C, TAGLN3, SHISAL1, P3H2, DIRAS3, ZCCHC14, DNAJB5, CSRNP1, PFKFB3, TAF1D, KDM6A, ID1, TXNIP, PLXNA2, ETS1, NEBL, MT1A,
FMN2, SMAD7, SALL1, ADAMTS6, RFLNB, FOXF1, GZF1, GADD45A, RSRC2, IGFBP3, FLRT2, GOLGA8B, SLC20A1, ALPK2, SMAD9, NPAS1, CCNL1, CPEB4, HS3ST3A1, RCAN1, TIMP3, FGF7, ACTC1, SAMD11, TMEM41B,
AKR1C1, IGFBP4, DSP, PTPRF, SAT1, TBX21, OTUD3, HAS2, SLC19A2, MARCKSL1, FRMD3, HDAC5, TSPAN13, ELN, AKR1C2, LATS2, SLC3A2, CRISPLD2, RLF, TGFB1, PTGS2, KLF4, ZNF469, TINCR, FSTL3
